# LJP007 HEPG2 24H-dinaciclib-1.11

Organism: Homo sapiens
Source: Enrichr library LINCS L1000 Chem Pert
Set type: genes differentially expressed after treatment with a drug or compound
Resource: https://clue.io/

Up-regulated or higher (53):
TXNIP, PFKL, ERBB4, PTGS1, IFITM1, CLDN10, SOX9, CCR7, RCAN1, TKTL1, GALNT12, PERP, MCL1, ISYNA1, COL1A2, TRAC, CEP70, CHI3L1, CLEC2B, TAGLN2, RABGAP1L, MUC1, IL7R, CD46, LAMP3,
TSPAN4, CRISP3, UCHL1, TNC, ADD3, C6orf62, APOBEC3G, SRGN, MXI1, PRAME, FOXF1, ANXA1, SORD, STEAP1, ENO1, PRSS21, IGFBP2, DUSP22, STC1, AQP1, COL18A1, NIBAN1, LTBP1, NMU, EGR1,
ANPEP, HMGCS2, MSN

Down-regulated or lower (38):
- DNAJB1 (DnaJ heat shock protein family (Hsp40) member B1)
- NOP56 (NOP56 ribonucleoprotein)
- KIZ (kizuna centrosomal protein)
- CCNB1 (cyclin B1)
- SGK1 (serum/glucocorticoid regulated kinase 1)
- CEBPA (CCAAT enhancer binding protein alpha)
- LDLR (low density lipoprotein receptor)
- S100P (S100 calcium binding protein P)
- PCNA (proliferating cell nuclear antigen)
- CDC20 (cell division cycle 20)
- NSG1 (neuronal vesicle trafficking associated 1)
- BCL6 (BCL6 transcription repressor)
- CLTC (clathrin heavy chain)
- HEATR1 (HEAT repeat containing 1)
- HMGCS1 (3-hydroxy-3-methylglutaryl-CoA synthase 1)
- TSPAN13 (tetraspanin 13)
- IDI1 (isopentenyl-diphosphate delta isomerase 1)
- UCP2 (uncoupling protein 2)
- NVL (nuclear VCP like)
- ERBB2 (erb-b2 receptor tyrosine kinase 2)
- ITGB1BP1 (integrin subunit beta 1 binding protein 1)
- TIMM9 (translocase of inner mitochondrial membrane 9)
- ATP1B1 (ATPase Na+/K+ transporting subunit beta 1)
- CTNND1 (catenin delta 1)
- RIN2 (Ras and Rab interactor 2)
- MREG (melanoregulin)
- YWHAE (tyrosine 3-monooxygenase/tryptophan 5-monooxygenase activation protein epsilon)
- CRK (CRK proto-oncogene, adaptor protein)
- SLC1A1 (solute carrier family 1 member 1)
- YTHDF1 (YTH N6-methyladenosine RNA binding protein F1)
- TMEM97 (transmembrane protein 97)
- ABCF3 (ATP binding cassette subfamily F member 3)
- ID2 (inhibitor of DNA binding 2)
- NXN (nucleoredoxin)
- CCND2 (cyclin D2)
- ISLR (immunoglobulin superfamily containing leucine rich repeat)
- PNP (purine nucleoside phosphorylase)
- NR2F2 (nuclear receptor subfamily 2 group F member 2)
